LJP005 HA1E 24H-PD-0325901-3.33
Homo sapiens, Enrichr library LINCS L1000 Chem Pert

Set type: genes differentially expressed after treatment with a drug or compound
Resource: https://clue.io/

Up-regulated or higher (104):
- UFM1 (ubiquitin fold modifier 1)
- ISG20 (interferon stimulated exonuclease gene 20)
- IFI35 (interferon induced protein 35)
- BST2 (bone marrow stromal cell antigen 2)
- CD47 (CD47 molecule)
- FGG (fibrinogen gamma chain)
- PRKCQ (protein kinase C theta)
- HERC6 (HECT and RLD domain containing E3 ubiquitin protein ligase family member 6)
- MX1 (MX dynamin like GTPase 1)
- TENT5A (terminal nucleotidyltransferase 5A)
- FERMT2 (FERM domain containing kindlin 2)
- IFI27 (interferon alpha inducible protein 27)
- PSMB9 (proteasome 20S subunit beta 9)
- ERBB3 (erb-b2 receptor tyrosine kinase 3)
- SLC7A11 (solute carrier family 7 member 11)
- ACTC1 (actin alpha cardiac muscle 1)
- STAT3 (signal transducer and activator of transcription 3)
- GPC1 (glypican 1)
- SFTPC (surfactant protein C)
- NEDD9 (neural precursor cell expressed, developmentally down-regulated 9)
- CADM1 (cell adhesion molecule 1)
- TSC22D3 (TSC22 domain family member 3)
- TRIM22 (tripartite motif containing 22)
- BTG1 (BTG anti-proliferation factor 1)
- IFIT1 (interferon induced protein with tetratricopeptide repeats 1)
- PHACTR2 (phosphatase and actin regulator 2)
- IDO1 (indoleamine 2,3-dioxygenase 1)
- STAT1 (signal transducer and activator of transcription 1)
- IL32 (interleukin 32)
- ICAM1 (intercellular adhesion molecule 1)
- CXCL9 (C-X-C motif chemokine ligand 9)
- GSN (gelsolin)
- BAMBI (BMP and activin membrane bound inhibitor)
- SLC2A3 (solute carrier family 2 member 3)
- IFI44L (interferon induced protein 44 like)
- HLA-DQA1 (major histocompatibility complex, class II, DQ alpha 1)
- NEFH (neurofilament heavy chain)
- IGFBP3 (insulin like growth factor binding protein 3)
- CD3D (CD3 delta subunit of T-cell receptor complex)
- TUBB6 (tubulin beta 6 class V)
- CDKN2A (cyclin dependent kinase inhibitor 2A)
- HLA-E (major histocompatibility complex, class I, E)
- CXCL10 (C-X-C motif chemokine ligand 10)
- SNAP25 (synaptosome associated protein 25)
- STK38L (serine/threonine kinase 38 like)
- XAF1 (XIAP associated factor 1)
- NFKBIA (NFKB inhibitor alpha)
- MFAP5 (microfibril associated protein 5)
- MXRA5 (matrix remodeling associated 5)
- FILIP1L (filamin A interacting protein 1 like)
- MIR22HG (MIR22 host gene)
- ENPP2 (ectonucleotide pyrophosphatase/phosphodiesterase 2)
- CD38 (CD38 molecule)
- CAPN1 (calpain 1)
- ITGAV (integrin subunit alpha V)
- CCL2 (C-C motif chemokine ligand 2)
- EGF (epidermal growth factor)
- TPD52L1 (TPD52 like 1)
- PLSCR1 (phospholipid scramblase 1)
- TNFAIP3 (TNF alpha induced protein 3)
- OAS3 (2'-5'-oligoadenylate synthetase 3)
- LMCD1 (LIM and cysteine rich domains 1)
- RGS1 (regulator of G protein signaling 1)
- RPS4Y1 (ribosomal protein S4 Y-linked 1)
- JUND (JunD proto-oncogene, AP-1 transcription factor subunit)
- NRCAM (neuronal cell adhesion molecule)
- TACSTD2 (tumor associated calcium signal transducer 2)
- NTS (neurotensin)
- LIMCH1 (LIM and calponin homology domains 1)
- IRF7 (interferon regulatory factor 7)
- FGFR2 (fibroblast growth factor receptor 2)
- EDN1 (endothelin 1)
- GBP1 (guanylate binding protein 1)
- RIGI (RNA sensor RIG-I)
- DSTN (destrin, actin depolymerizing factor)
- DDR1 (discoidin domain receptor tyrosine kinase 1)
- GAD1 (glutamate decarboxylase 1)
- CXCL11 (C-X-C motif chemokine ligand 11)
- MUC1 (mucin 1, cell surface associated)
- IFITM1 (interferon induced transmembrane protein 1)
- VLDLR (very low density lipoprotein receptor)
- TAP1 (transporter 1, ATP binding cassette subfamily B member)
- CD9 (CD9 molecule)
- SERPINI1 (serpin family I member 1)
- TACC1 (transforming acidic coiled-coil containing protein 1)
- PKIG (cAMP-dependent protein kinase inhibitor gamma)
- NAV2 (neuron navigator 2)
- MAFF (MAF bZIP transcription factor F)
- GADD45B (growth arrest and DNA damage inducible beta)
- ISG15 (ISG15 ubiquitin like modifier)
- AQP3 (aquaporin 3 (Gill blood group))
- DDX3Y (DEAD-box helicase 3 Y-linked)
- CALB1 (calbindin 1)
- SULF1 (sulfatase 1)
- IFIH1 (interferon induced with helicase C domain 1)
- CD69 (CD69 molecule)
- LAMP3 (lysosome associated membrane protein 3)
- RSAD2 (radical S-adenosyl methionine domain containing 2)
- ATF3 (activating transcription factor 3)
- IFIT3 (interferon induced protein with tetratricopeptide repeats 3)
- SH3BGRL (SH3 domain binding glutamate rich protein like)
- IRF9 (interferon regulatory factor 9)
- NEFL (neurofilament light chain)
- GLUL (glutamate-ammonia ligase)

Down-regulated or lower (44):
ADORA2B, ADRB2, ALDH1A3, ARHGAP29, BHLHE41, CCND1, CHST15, CTSK, CXCL1, CXCL5, DUSP3, DUSP6, EFHD2, EGR1, ELK3, EREG, FABP5, FAM216A, FOSL1, GLRX, ID1, ITGA6, ITGB5, KRT19, LTF,
MRPS2, MYBL1, NETO2, NR2F2, NT5E, PHLDA1, PLAU, PPARG, RAC2, SERPINB3, SFRP1, SH2B3, SLC16A3, SPRED2, STK10, TSPAN4, TSPAN6, TXNIP, XIST
